Organism: Homo sapiens
Source: CM4AI KOLF21J CRISPRi Gene Perturbation Atlas, Harmonizome

Up-regulated genes (190):
A1CF, ABLIM3, ACTL10, ACTL8, ACY3, ADAMTSL5, ADAT3, ADGB, AGAP2, AMHR2, AOC1, AQP7, ASCL2, ASPDH, C14orf180, C17orf113, C5AR2, C9, CASQ2, CCDC61, CCN1, CD274, CD80, CEACAM21, CELF3,
CES5A, CIMAP1B, CIMAP1D, CIMIP7, CLDN14, CLEC3A, CSAG3, CSRP3, CSTA, CTRB1, DEFB109B, DHH, DNAAF1, DNAJB13, DNHD1, DPM2, DRICH1, EDN3, EGFLAM, EMCN, ENG, EPN3, EPO, EPOP, ERVW-1,
ESAM, EZHIP, F5, FETUB, FKBP1C, FNDC1, FSCN3, FUCA2, GABRD, GAL3ST1, GARIN6, GART, GCHFR, GCNT1, GDF6, GNG12, GPR62, GPRC5A, GSG1L2, GYPE, HOGA1, HSD17B13, HYAL4, HYKK, IFIT1B,
IL1R2, IL21R, IL9R, IPO13, IRX4, ISL1, JPT1, KLK4, LCNL1, LIMK2, LOC124903372, LPAR5, LYST, LYZ, MAP2K4, MARCHF6, MEPE, METTL21C, METTL23, MLN, MMP12, MMP16, MRPS21, MS4A6E, MUC13,
MYF6, MYH8, MYO16, NADSYN1, NAPSA, NDN, NEURL3, NLRP14, NPIPB9, NUP160, NXPH3, OAT, ODF1, OOSP1, OPTC, OR51B5, OR52E5, OTUD6A, OXSM, P2RY13, PABPC1L2A, PAEP, PARP16, PAX6, PCDHA2,
PCDHGA11, PDE1B, PDE4DIP, PLA1A, PLCXD3, POF1B, PPBP, PPP1R10, PPP1R16A, PRDM16, PRM1, PSG3, PSMA8, PTPRC, RBM4B, RD3, REEP3, REN, RIMBP3C, RLBP1, RLN3, RNASE9, ROM1, RPP30, SCGN,
SERPINA6, SLC25A42, SLC36A2, SLC37A2, SLC46A2, SLC6A7, SMARCC2, SPMIP3, SRMS, STAM2, STON2, TAS2R42, TBATA, TBC1D21, TBC1D26, TCP11, TECRL, THRB, TLR9, TMED5, TMEM71, TMIGD3, TNMD, TOPBP1, TPTE,
TRAPPC1, TRAPPC11, TSPAN19, TUBA4B, TUBB8, UBAP1, USP50, UVSSA, VAMP3, VWA3A, WDR93, WNT7B, ZNF132, ZNF699, ZNF831

Silenced gene: INAFM2
